TMEM168
Homo sapiens, CM4AI KOLF21J CRISPRi Gene Perturbation Atlas, Harmonizome

Up-regulated genes (247):
ACE2, GJB3, SLA2, RANBP3L, SLC22A6, PDF, FAP, RGPD4, RUSC1, ACTR8, SNED1, MLN, NRG4, SCN2B, GARIN6, RNF112, KCNK15, PAX7, SYT5, BMP3, BNIP1, KLRF1, INSRR, BARX2, CISH,
EML2, TRIM50, PLA2G2E, CXCL1, SLC25A23, GALNTL5, CLEC18C, SLC36A3, C16orf86, CHCHD1, CRIP1, PRDM7, ECM1, SLC25A3, CIMIP2A, TLE6, OVGP1, SLC25A45, ATOH1, GOLGA6C, CIMIP5, CIMIP2B, AIFM3, HIVEP3, LHX2,
TRPM8, ZNF729, MYADML2, ITPRIPL1, RERGL, DVL3, KBTBD11, KCNJ10, GTPBP6, NDRG1, GRWD1, NKAPL, GRIFIN, FAM177B, ARHGAP21, GATA3, DLX3, POU5F2, SPACA9, SMIM22, BCORL1, SPAG9, TCN1, DLL4, LDLRAD2,
LAMA4, PTP4A1, RBM11, GUCY2F, ERFL, HSPB7, GLYATL1B, CMC2, THBD, EVI2B, KRTAP5-2, ARL9, SLC22A8, FCER2, PRDM9, FIMP1, GMIP, TDRD9, ZNF648, PTX3, ENPP4, MMP20, FUT5, P2RY6, NPFF,
OR6J1, GBP4, CD8B, PRDX6, RSPH10B, PTPRO, OOSP1, KLHL41, RBM38, MPP4, NMUR1, IFITM10, HTR1B, ANAPC5, MEPE, PNMA8B, KCTD14, NT5DC4, POU2AF1, PPEF2, CDKN2B, NEDD9, ACKR1, HCRT, BARHL2,
DOCK8, SLC6A17, CLDN20, PTPN22, SLC26A9, COL8A2, PCNA, MYBPC3, CD69, TSSK1B, G0S2, CCDC42, FAM107A, ITGBL1, GRSF1, POLR1B, POFUT3, CLEC12A, HRH1, PDE6A, TVP23A, EBP, GFAP, MS4A15, MYL10,
TOPAZ1, OR10A2, CLRN1, PNOC, ZNF70, TMPRSS12, ADAM11, NOD2, USF3, NEU4, TAF1B, EEIG2, GHRHR, CCER2, CAPN14, SPOCK2, UBA7, ZNF316, GSTT2B, CFAP73, TMEM219, C6orf58, SLC22A10, PDIA2, TNR,
HBM, CSRP3, SEMG1, TWIST1, IL5RA, CNR1, POLA1, SERPINB10, MCIDAS, CERKL, CDCP2, SAA2, PAPOLB, ITGA10, GPR37L1, CYP26A1, OR13G1, MEGF10-DT, KLHL6, FAIM2, NIPAL4, LRRIQ3, IL1RAP, TRIM55, LCK,
CA7, ACTL10, H4C14, SLC2A9, IL36R, C2CD2, NNMT, CTCFL, TRPV3, TSPYL6, FRMPD2, OCSTAMP, CLDN16, WNT16, PCDHGA12, CES4A, INSL3, AWAT1, KCNK3, TEX48, PCDH20, ZNF304, SBK3, KHDC3L, DCAF8L2,
NUDT3, MRLN, IFI27, VBP1, RAD54L, PLAC8, GNG8, TSSK3, A3GALT2, DBNDD1, HBA2, LENEP, GPHA2, DAG1, TBX1, TEKT2, CDH19, RABEP1, CRYGN, NLRP9, THPO, NPC1L1
